# GSE157049,GSE157051 7 V 1 METFORMIN MOUSE

Organism: Mus musculus
Source: Enrichr library RummaGEO DrugPerturbations 2025
Set type: genes differentially expressed after treatment with a drug or compound
Resource: https://rummageo.com/

Up-regulated or higher (54):
Adrb3, Arhgap6, Arl3, Blnk, Card10, Ccdc22, Cdc14b, Clic5, Commd9, Coro7, Crtc2, Ctsz, Depdc7, Dusp14, Eepd1, Epdr1, Fbxo9, Fth1, Fzr1, Get3, Gga2, Got1l1, Gpr149, Gpx3, Il22ra1,
Ilrun, Ip6k1, Itih5, Kansl3, Kcnk10, Kiz, Lrrc18, Mab21l4, Msantd4, Necab2, Nphp1, Nudt14, Pcdh11x, Pgpep1, Plekhg5, Rhobtb2, Rilpl1, Rrad, Rundc3a, Samd8, Sdr9c7, Sgk3, Sh2d4a, Slc7a7, Smpdl3b,
Tef, Tsc1, Tsen54, Wfdc12

Down-regulated or lower (20):
Celsr3, Coq3, Dars1, Frmpd2, Hsd17b12, Kcnk2, Lect2, Lrfn4, Plaat3, Plpp3, Pnoc, Pon1, Prss36, Rad1, Sct, Serpina7, Shld2, Sod1, Synpo, Tunar

Study: GSE157049, GSE157051
